Silenced gene: OTX2
Species: Homo sapiens
Database: CM4AI KOLF21J CRISPRi Gene Perturbation Atlas, Harmonizome

Up-regulated genes (246):
SMLR1, H4C1, CPHXL, TLE6, SLC17A3, MYD88, IL1B, NHLRC4, CAPS, TGM3, IRGM, CHST5, BSND, C8orf89, IL6, TMPRSS13, LYPD6, TMEM117, PMCH, COL7A1, KCNE4, TSPAN31, C2orf78, COMT, EP400,
GFI1B, LY6K, OC90, GPATCH2, GPX5, SLC22A25, SPMAP2, C16orf78, PTPRC, GIPC3, MORN5, C1QL3, MYO15A, TRPM2, ZC3H11D, PTGER1, RORC, FOXN4, PHF24, RNF222, BRICD5, SERINC3, CES4A, WNT8B, TPK1,
UBA7, MGAT5, DPEP1, NEUROD2, EFCAB8, PPEF2, MYBBP1A, TFAP2A, ZNF541, MAMDC4, TBC1D12, KRT80, SPINK6, SNAI2, MZT1, CITED1, AGTR1, CCDC70, CELF3, FRK, YAE1, FRG2C, RNASE9, VWA3A, TMEM88,
CD34, GBP6, SPATA31G1, WDCP, GOLGA8H, INHBC, PADI3, CHRFAM7A, SLC39A12, SSTR1, TRIM3, ABLIM3, PRPH, CYP26C1, SLC26A1, SLC6A2, SLC5A1, IL17D, MCM6, HSD17B11, ACVRL1, CYP2E1, SLX1A, GDPD3, ZUP1,
LPA, GRIA2, RAG2, PLA2G4E, PODNL1, FRMD5, KCNA6, MMP28, CPO, RHBDD1, SLC4A1, PRR15L, SGCA, GOLGA6L7, SH3TC2, CCL25, ARHGAP15, FGF18, SHOX, ERC2, STRA8, EQTN, RNF223, SFTA2, RIPOR2,
PLET1, CFAP99, ARRB2, CXCL13, GSTT2, EDAR, RASGRF1, NECTIN4, SLC9C2, SLC26A9, SFTPB, PRMT5, SLC4A4, RNF224, GLT8D1, NPFFR1, TDRD9, LOC102724877, MKI67, GNG8, ZNF445, AKAP3, GBP3, IYD, UBAP1L,
GCK, MUC13, CLEC4D, OR52N5, CASP10, PLCXD3, TMEM171, CD48, PPP1R14D, AMDHD1, NOTCH4, HSPA6, MRPL35, FETUB, KLHL31, ERVW-1, TNFRSF13B, SLC9A3, TSSK1B, SCEL, KMT2D, LRRC74A, SPRR2F, EDN3, H4C14,
ARHGAP9, NOTCH1, LRRC70, CCND3, FOLR1, B3GALT5, KLK15, FZD1, PDCD6IP, ADTRP, ITGAM, TMEM223, LIN54, OR2B11, SHC4, NR3C2, PNOC, OR1R1, RASD1, SLC22A24, NTRK1, CHRNG, LATS2, CHADL, FGL1,
PENK, CHODL, ATP8B2, PKP1, SMIM43, CEACAM20, ERICH6, KCNJ4, ISLR, LILRB4, NLRP8, H3-5, ANXA10, TSPAN16, EXOSC2, KCNJ1, ZNF671, ATG2A, GNLY, CACNA1I, LMOD2, LGSN, GOLGA6B, ZNF536, KCNJ15,
PRG4, FAM90A1, PGBDF, TMEM52B, H2BK1, H4C9, SIRAL2, NHERF1, TG, SLC28A2, MIOS, PCDHGA4, ODAM, TBPL2, TMEM190, GPR62, PSPC1, DMTN, ZBP1, PLN, THRSP
